Gene list: LJP009 HT29 24H-QL-XI-92-10
Species: Homo sapiens
Database: Enrichr library LINCS L1000 Chem Pert
Set type: genes differentially expressed after treatment with a drug or compound
Resource: https://clue.io/

Up-regulated or higher (36):
ADAM12 AGR2 AKR1C1 AKR1C2 AKR1C3 ALDH3A1 AMDHD2 ANKRD10 B4GALT5 BHLHE41 CBR1 CCND2 CD24 CYP1B1 DHRS2 EPS8 FAH FUT8 G6PD GLRX GSTP1 ITGB4 KCNK1 LGALS3 LGALS3BP
ME1 MFAP5 NR3C1 PENK PLCB3 SPATS2L SQSTM1 SRC ST3GAL5 TARP TSPAN8

Down-regulated or lower (37):
- AEBP1 (AE binding protein 1)
- ATF3 (activating transcription factor 3)
- ATG3 (autophagy related 3)
- CCN1 (cellular communication network factor 1)
- CD163 (CD163 molecule)
- CRABP1 (cellular retinoic acid binding protein 1)
- CSF2RB (colony stimulating factor 2 receptor subunit beta)
- CSRP2 (cysteine and glycine rich protein 2)
- ENOPH1 (enolase-phosphatase 1)
- F12 (coagulation factor XII)
- FOXG1 (forkhead box G1)
- GPM6B (glycoprotein M6B)
- HBB (hemoglobin subunit beta)
- HLA-DQA1 (major histocompatibility complex, class II, DQ alpha 1)
- HLA-DQB1 (major histocompatibility complex, class II, DQ beta 1)
- HOXC6 (homeobox C6)
- IGF2BP3 (insulin like growth factor 2 mRNA binding protein 3)
- KRT15 (keratin 15)
- KRT23 (keratin 23)
- LEF1 (lymphoid enhancer binding factor 1)
- LIMCH1 (LIM and calponin homology domains 1)
- LOC100499177
- MCAM (melanoma cell adhesion molecule)
- MMP12 (matrix metallopeptidase 12)
- PAICS (phosphoribosylaminoimidazole carboxylase and phosphoribosylaminoimidazolesuccinocarboxamide synthase)
- PRKAR2B (protein kinase cAMP-dependent type II regulatory subunit beta)
- PXMP2 (peroxisomal membrane protein 2)
- RAD23B (RAD23 nucleotide excision repair protein B)
- S100A8 (S100 calcium binding protein A8)
- SCGB1D2 (secretoglobin family 1D member 2)
- SCGB2A1 (secretoglobin family 2A member 1)
- SCGB2A2 (secretoglobin family 2A member 2)
- SLBP (stem-loop histone mRNA binding protein)
- TBC1D9 (TBC1 domain family member 9)
- TFAP2A (transcription factor AP-2 alpha)
- TMEM45A (transmembrane protein 45A)
- TNC (tenascin C)
